Organism: Homo sapiens
Source: CM4AI KOLF21J CRISPRi Gene Perturbation Atlas, Harmonizome

Up-regulated genes (205):
ADAD2, ADAMTSL5, ADK, AEBP2, AKAP8L, ALDH3A1, ALOXE3, ANGPTL3, ANKRD30A, ARHGAP15, ARR3, ASAH2, ASCL3, ASNSD1, B3GNT3, B4GALNT2, BHMT2, BSND, BTNL8, C14orf132, C14orf93, C16orf78, C22orf23, C2orf66, C7,
CARD6, CARNS1, CATSPER3, CCDC195, CCT4, CD22, CD300E, CD79A, CD8B2, CFAP276, CIMAP1D, CIROZ, CLDN5, CNTFR, COL20A1, CPA2, CPNE7, CSF2RA, CWH43, CYP26C1, CYP4A22, DNAAF1, DRC7, EDNRB, F8,
FAM228B, FAM81B, FBXL8, FBXO39, FGFBP1, FOXD1, FRY, GALNT15, GAS2L2, GHRH, GJA5, GJC2, GNAT3, GNLY, GOLGA6A, GOLGA6C, GOLGA6L4, GOLGA6L7, GOLGA8F, GOLGA8S, GORAB, GPR62, GPR87, GPX5, GRIA2,
GSG1L, H2BW2, H3-7, H3C3, HBD, HCRTR2, HEATR1, HLA-DQB2, HRCT1, ICA1, IL19, ITGB7, IZUMO4, JCHAIN, KCNC2, KCNS1, KISS1, KMO, KRT15, LEFTY2, LHX1, LHX2, LMOD3, LRG1, LRRC10B,
LRRC3C, LSM3, LTB, LYNX1, MAP3K8, MC5R, METTL17, MFAP5, MMP12, MORC1, MS4A6E, MSLN, MST1, MYF5, MYH7, NAIF1, NLRP6, NPFFR1, NPY2R, NUTM2A, OAS3, OPRD1, OR1B1, OR2AG1, OR2B6,
OR3A1, OR4N2, OR8G5, OSR2, P2RY13, PAN2, PCDHB15, PCDHGC5, PDE6C, PGK2, PHTF2, PLEK2, PLPP4, PNLDC1, PNPLA1, PPP1R14C, PPP1R27, PRDM9, PRELP, PRG3, PRG4, PSD2, PYROXD1, RAB41, RASSF10,
RBP4, RCC2, REEP5, RELN, RHCG, RPEL1, RPL30, RPL9, RPS27L, RS1, RTTN, SLC2A2, SLC30A4, SLC4A1, SLC6A17, SLC6A4, SMIM22, SMIM5, SMLR1, SMPD3, SP100, SPATA25, SPATA31H1, SPI1, STMN4,
SUPT7L, TAS2R10, TAS2R3, TDRD9, TGM6, THBD, TLR7, TLR8, TMED5, TNFRSF4, TNNT3, TPSD1, TRAPPC3L, TREH, TRPC5OS, TSSK2, UBE2R2, UPF1, USPL1, UTP15, WFDC10A, ZBED6, ZBTB41, ZC3H11D, ZC3H12C,
ZIC4, ZNF212, ZNF593, ZNF98, ZSCAN5B

Silenced gene: OLIG1
